Set: MAP3K5 knockdown 96h MCF7
Species: Homo sapiens
Database: Enrichr library L1000 Kinase and GPCR Perturbations
Set type: genes differentially expressed after knockdown, knockout, mutation or overexpression of the named gene
Resource: https://clue.io/

Up-regulated or higher (300):
AARSD1, ABHD18, ABLIM1, ACKR5, ACTL8, ADCYAP1R1, ADGRG1, ADRA2C, ALDOA, ALX3, AOC4P, AP1B1, AP4E1, APBA3, ARFGAP1, ARHGAP24, ARHGEF1, ARHGEF15, ARPIN, ATG10, ATP9B, ATXN3, AVPR2, BLZF1, BPY2,
BTNL2, C19orf73, C22orf46P, CABP2, CACNA2D1, CCNA1, CDH8, CEP295, CEP43, CEP57, CFAP74, CFD, CHRM4, CHRNA10, CHRNG, CHST8, CHSY1, CISD1, CNOT6, COA1, COLQ, CREBL2, CRHR1, CRYBA1, CTBP2,
CUL9, CYP4A11, DCAF15, DCLK1, DDB1, DDIT4, DDN, DDX50, DELEC1, DENND6B, DFFB, DHX32, DIAPH2, DISC1, DMC1, DMRT1, DNAJC17, DNALI1, DRC3, DRD2, DRD4, EEF1B2, EIF3M, EMX1, EXD3,
FAM153A, FBXL15, FBXW11, FETUB, FGF23, FKBPL, FLJ11292, FOXB1, GAL3ST4, GALR2, GALR3, GART, GAS6, GCK, GFOD1, GHRHR, GLP1R, GLRA1, GLRA3, GLYAT, GNL1, GPR143, GPR50, GRIN2A, GRIP2,
GRM2, GRM6, GRM8, GTF3C5, GUCA1A, H3-4, H4C13, HCG4B, HCRTR1, HESX1, HOXA2, HOXA3, HOXA4, HOXA5, HPRT1, HRH4, HSD17B1, HTR1A, HTR4, IDH2, IFNA14, IFNA7, IGF1R, IL22, INHBC,
IQSEC2, IRF9, KAZN, KCNA4, KCNJ2, KDM3A, KDM8, KHDC1L, KIF25, KIR2DS2, KNG1, KNOP1, KRTAP5-8, LAP3, LIMK2, LIPA, LIPE, LOC257152, LRIT1, LUC7L, LYPLA1, LYZL6, MAG, MAMLD1, MAPK4,
MAPKAPK5, MAPKAPK5-AS1, MCAT, MFAP3, MIP, MMP24, MPP3, MRPL28, MRPS10, MS4A6A, MTERF3, MTM1, MYH1, MYH7, MYO3A, NAA10, NAT8B, NDUFAF5, NECAB2, NEURL1, NEUROG3, NKRF, NMBR, NPFFR1, NPM1,
NUDT7, ODR4, OGDHL, OLFML1, OR10H3, OR2B6, OR2F2, OVOL2, P2RX2, PAPPA2, PCDHA5, PCDHA9, PCID2, PDCD1LG2, PGP, PGS1, PHF3, PLIN1, PODNL1, POLG, POLH, POTEKP, PPME1, PPP1R3A, PQBP1,
PRAMEF10, PRDM9, PRKCG, PTGER1, QKI, QPCTL, RAB11FIP3, RAD51D, RAVER2, RAX, RBKS, RECQL, RESF1, RHOT2, RIOK3, RNPS1, ROBO4, RORC, RPE, RPIA, RPL10, RPL7, RPL7A, RPS2P45, RPS6KA6,
RREB1, RUNX1T1, RUNX2, SATB1, SCAI, SCN5A, SCN8A, SCO2, SDK2, SERBP1, SGCD, SIGLEC7, SIM1, SIRT7, SLC1A6, SLC22A13, SLC24A1, SLC26A10P, SLC27A3, SLC4A2, SLC50A1, SLC6A7, SMPD2, SPDEF, SPP1,
SPTBN5, SRSF8, ST8SIA2, STK10, STRN3, SYCP1, SYNJ2BP, SYT12, TAF1D, TARBP1, TAS2R3, TBR1, TBX6, TCF20, TET3, THRB, THY1, TIMM50, TK1, TLR4, TMEM160, TMEM183A, TMEM212, TMEM8B, TNXB,
TONSL, TRD, TRIM15, TSLIG3A, TSR1, UBE3A, UBTF, UGGT2, UNC13A, VPS53, VRTN, WDR46, WDR62, WNT2B, WNT6, XBP1, XRCC3, YME1L1, ZC3H7B, ZFP36, ZNF205-AS1, ZNF277, ZNF280D, ZNF507, ZPR1P1

Down-regulated or lower (300):
NCBP2, TEF, GPX4, AMFR, H2BC12, CCDC93, TRPC5, SLC16A1, CLASP2, SLC35F6, MAPK1IP1L, ZFP37, THEM6, ERBB2, TMPO, LINC00837, HDGFL3, NAALADL1, RARS2, ITSN2, PWP1, CHRNA4, MCFD2, TNNC1, BMP1,
DHX58, SP4, SLC33A1, CEBPE, AKAP6, ATRN, PPP2CA, ZNF304, RPS10, OXSR1, NR2F6, PPIP5K1, RFXANK, NPAS3, RBCK1, EEF1G, POP5, ARMC8, FMO6P, GP5, PPP4R3B, SCN1A, MAGEL2, POU6F2, TRIAP1,
BCO1, EDA2R, SEMA6D, HSPA8, PDE4DIP, PMS2P3, WDR59, AKIRIN2-AS1, GRIK4, CAST, OSBP2, MAP4K5, SLC25A36, NCS1, ZMYM2, GIT2, GMEB2, CCL2, FGF18, PPP6R1, VHL, SENP5, DHRS7, GUCY2D, PSG3,
KPNA4, RPL27, ABHD6, VCX2, CYP2U1, SMIM8, PSMB8, MAN2B1, TOM1, MATN3, ADGRE5, ERAP1, JAG2, ZNF484, IFI30, TICAM1, SPOCK2, MAP3K9, ZNF142, AGK, TGFB1I1, NEUROD4, NCOA4, RPL21, CRYBA2,
CCND3, UBE2N, CYLC1, MON2, INS, EIF5A2, PPIG, F2RL3, RS1, SPG21, TM4SF5, STK25, CNTNAP1, CREB1, EMC8, PIWIL1, TIMCC, EPPIN, ICMT, FAM224A, TRIM25, FRAT1, DNAJC1, OR1F2P, CCNE1,
DNTTIP2, ASMTL-AS1, OSM, KLHL21, EDEM2, PURG, ERH, H2BC4, TYMS, MR1, CLSTN1, BATF3, SORT1, NEBL, CRACDL, PEX12, SOX1, PIGC, LMF2, SHANK2, PSMD11, PAX7, SFMBT1, SLITRK3, TTTY15,
SGCG, MROH7, PREX2, FHIP2B, PLA2G4A, PURA, UBASH3A, SFRP5, SEPTIN8, SOS1, PSMD2, SYMPK, ZNF460, AGO1, CEND1, RUNX1, CDKL2, GET1, ATF6, TRAPPC3, MRPL16, TWF2, ZMYM6, ITGB5, TRIM3,
CBL, LOC100127886, ZZEF1, COL11A1, OR1A1, RGS11, DHX38, AP1G1, MFNG, PTP4A2, LYN, USP4, POLR3F, WNT8B, ATOSB, SLC35A3, PAXBP1, PTPN1, MTNR1B, KCNAB3, SPX, TMED9, CKAP4, CD36, HOMER1,
REPIN1, COG4, PIN1, CCNB1, LRFN3, DRP2, ACTR1B, RPL32, GCM1, CFAP68, KRT37, IL18BP, FOSL1, KCNH2, KDELR2, ANKRD7, B4GALT1, CD300C, AP1S2, KCNH6, WDR33, SLC35F2, COL18A1, NXF1, STAMBPL1,
PARL, KHDRBS1, TAP2, GNAI2, CLPB, PFKFB2, LRRC75B, CLUL1, YKT6, ZNF224, KRT35, NDUFA9, CPA1, MORC1, RPS27, CHPF, DNASE1L3, LBR, PLA2G5, PAFAH1B1, PGAP6, AIF1, ADORA1, TIMM9, DTX3,
KSR1, PSD4, MAN1A2, FBXL5, CLIP2, SMIM14, CLGN, VASH2, SIPA1, DGKE, DNAJC16, ULK4, RPS3, HNRNPDL, PGPEP1, MAX, MADCAM1, TRAK2, JMJD6, RPS15A, SLC5A7, UBE2D1, MAPK8IP1, ANKLE2, HK3,
RPS24, RRP8, CCL7, TAS2R7, FAM66D, CCKAR, ANKRD26, ATG13, PNMA3, CYP3A43, ZSCAN5A, UBE2A, PLPPR2, MSX1, EFNA2, ATP6V0E2, TENM4, KRTAP1-3, CEACAM1, ADCK2, SORBS3, LUC7L2, ZNF586, CADM4, HOMER2
